Organism: Mus musculus
Source: Enrichr library HDSigDB Mouse 2021
Set type: gene signatures collected for Huntington's disease research
Resource: https://www.hdinhd.org/

Genes (13):
- Gpr37 (G protein-coupled receptor 37)
- Kctd13 (potassium channel tetramerisation domain containing 13)
- Cntn2 (contactin 2)
- St18 (suppression of tumorigenicity 18)
- Ppp1r14a (protein phosphatase 1, regulatory inhibitor subunit 14A)
- Gjb1 (gap junction protein, beta 1)
- Aspa (aspartoacylase)
- Cldn11 (claudin 11)
- Tmeff2 (transmembrane protein with EGF-like and two follistatin-like domains 2)
- Mog (myelin oligodendrocyte glycoprotein)
- Mbp (myelin basic protein)
- Eml1 (echinoderm microtubule associated protein like 1)
- Mobp (myelin-associated oligodendrocytic basic protein)

Set: Markers Present In Oligo Opaline Oligodendrocytes PMID26727548
Study: PMID:26727548
